Organism: Homo sapiens
Source: Harmonizome dataset CMAP Signatures of Differentially Expressed Genes for Small Molecules
Set type: small molecule perturbation
Association: gene-small molecule associations by differential expression of gene following small molecule perturbation
Measurement: gene expression by microarray

Increased expression (98):
RASGRP2, MTSS2, HAP1, ERCC6, SHANK2, COL11A1, PCNX2, SPOCK2, DYNC1LI2, CTSZ, DUSP7, MOBP, DAO, STAB1, COL7A1, SPDEF, SLC48A1, CD47, MPDZ, GNPTAB, EFNA3, COL11A2, CLEC3B, SRPK3, REC8,
ELOA2, MRPL41, TRD, HLA-DOA, NOL10, MYL10, KCNN1, ROBO3, PRSS12, MS4A1, ZER1, LATS1, FSTL3, CXXC4, HABP4, RHEB, MUC6, TRPV1, DNAJA4, KCNMB2, ATP9B, ADTRP, ADAMTS12, PAPPA2, RNASE3,
IQSEC1, EHD2, ADGRB1, TESPA1, MYOC, SPANXC, ACADS, IL22, TRAV8-3, LPCAT3, TTC9, SIDT2, SLC5A4, MSI1, DGCR2, ERG, NIPAL2, SRC, ALX4, ENTPD7, ARL4D, GNA11, ARVCF, CHST4, CHGA,
FHL1, NEBL, NRCAM, CREM, MNMIP1, ALK, FXYD2, CRYGC, TAS2R14, RBMS3, ACSBG1, MIER2, NR4A1, PPP1R14D, TMPRSS6, CYP2D6, IFNA16, EIF3F, FRS2, LSM4, CPLANE1, TNFRSF13B, EGR3

Decreased expression (97):
AGPAT3, ANKRD11, AOPEP, APBB1IP, APOBEC1, APOBEC2, C21orf91, CBL, CCL20, CEP97, CHM, CLEC2D, CPAP, CRMP1, CTSV, DCAF13, DCAF16, DHRS3, DNM3, DYNC2H1, DYRK3, ELSPBP1, EYA3, FGFBP1, GDPD3,
GJA1, GP6, GPX2, GSPT2, GTF2A1, H1-4, H2AC14, H2AC8, H2BC15, H4C4, HTR1B, IDI2-AS1, ITIH2, JHY, KCNA3, KLF13, KMT5A, LPAR4, LRCH1, LRFN4, MAP3K1, MBNL3, MICAL3, MIS18BP1, MOCS3,
MRNIP, MRPL44, NEAT1, NFKBIL1, NOD2, OR1G1, P2RY11, PCOLCE2, PCYOX1, PENK, PGBD5, PHACTR1, PIGL, PIM1, PLEKHA2, PYGB, RAB11FIP5, RAB33A, RAP1GAP2, RHBDF2, RPGR, RPL13P5, RSPH14, SIDT1, SIGIRR,
SPACA9, SPAG1, STEAP1, TAF15, TEX15, TIAM2, TLR1, TNS2, TRAF2, TRANK1, UBE2W, UBQLN4, USB1, UTP20, WFDC2, XRCC2, ZC2HC1A, ZIC3, ZKSCAN8, ZNF254, ZNF345, ZNF480

Set: cefepime-6159
